# CPC018 A549 24H-tomoxetine hydrochloride-10.0

Organism: Homo sapiens
Source: Enrichr library LINCS L1000 Chem Pert
Set type: genes differentially expressed after treatment with a drug or compound
Resource: https://clue.io/

Up-regulated or higher (77):
- AHCYL2 (adenosylhomocysteinase like 2)
- AKT3 (AKT serine/threonine kinase 3)
- ALOX5AP (arachidonate 5-lipoxygenase activating protein)
- ANK1 (ankyrin 1)
- APEH (acylaminoacyl-peptide hydrolase)
- ARG2 (arginase 2)
- ARHGAP11A (Rho GTPase activating protein 11A)
- ARHGAP33 (Rho GTPase activating protein 33)
- ASB4 (ankyrin repeat and SOCS box containing 4)
- ASH1L (ASH1 like histone lysine methyltransferase)
- ASMT (acetylserotonin O-methyltransferase)
- CA12 (carbonic anhydrase 12)
- CALU (calumenin)
- CAPG (capping actin protein, gelsolin like)
- CCKBR (cholecystokinin B receptor)
- CCL18 (C-C motif chemokine ligand 18)
- CCL5 (C-C motif chemokine ligand 5)
- CDC42EP1 (CDC42 effector protein 1)
- CGGBP1 (CGG triplet repeat binding protein 1)
- COPS7B (COP9 signalosome subunit 7B)
- COPS8 (COP9 signalosome subunit 8)
- CPNE6 (copine 6)
- CRLF1 (cytokine receptor like factor 1)
- DBP (D-box binding PAR bZIP transcription factor)
- DDX4 (DEAD-box helicase 4)
- DIAPH1 (diaphanous related formin 1)
- DKC1 (dyskerin pseudouridine synthase 1)
- EHMT1 (euchromatic histone lysine methyltransferase 1)
- EN1 (engrailed homeobox 1)
- ENDOU (endonuclease, poly(U) specific)
- ERAP1 (endoplasmic reticulum aminopeptidase 1)
- ERG (ETS transcription factor ERG)
- FAM120A (family with sequence similarity 120 member A)
- FGA (fibrinogen alpha chain)
- FPGS (folylpolyglutamate synthase)
- GCLC (glutamate-cysteine ligase catalytic subunit)
- GINS2 (GINS complex subunit 2)
- HLA-DRA (major histocompatibility complex, class II, DR alpha)
- ID4 (inhibitor of DNA binding 4)
- IFNA2 (interferon alpha 2)
- IKBKB (inhibitor of nuclear factor kappa B kinase subunit beta)
- IL1R1 (interleukin 1 receptor type 1)
- ITGA4 (integrin subunit alpha 4)
- ITGB5 (integrin subunit beta 5)
- ITGB6 (integrin subunit beta 6)
- KCNF1 (potassium voltage-gated channel modifier subfamily F member 1)
- KERA (keratocan)
- KRT31 (keratin 31)
- MARS1 (methionyl-tRNA synthetase 1)
- MBD2 (methyl-CpG binding domain protein 2)
- MOCS2 (molybdenum cofactor synthesis 2)
- MPP3 (MAGUK p55 scaffold protein 3)
- MVB12B (multivesicular body subunit 12B)
- PAGR1 (PAXIP1 associated glutamate rich protein 1)
- PCLAF (PCNA clamp associated factor)
- POLR1HASP (POLR1H antisense, pseudogene)
- PPIE (peptidylprolyl isomerase E)
- PRPF18 (pre-mRNA processing factor 18)
- RAB11FIP2 (RAB11 family interacting protein 2)
- RAB27A (RAB27A, member RAS oncogene family)
- RELB (RELB proto-oncogene, NF-kB subunit)
- SLC25A46 (solute carrier family 25 member 46)
- SLC37A4 (solute carrier family 37 member 4)
- TG (thyroglobulin)
- TM4SF1 (transmembrane 4 L six family member 1)
- TMEM161A (transmembrane protein 161A)
- TMEM230 (transmembrane protein 230)
- VIPAS39 (VPS33B interacting protein, apical-basolateral polarity regulator, spe-39 homolog)
- ZNF132 (zinc finger protein 132)
- ZNF821 (zinc finger protein 821)
- ZNF83 (zinc finger protein 83)
- ZNF839 (zinc finger protein 839)
- ZNF862 (zinc finger protein 862)
- ZNRF4 (zinc and ring finger 4)
- ZP2 (zona pellucida glycoprotein 2)
- ZPBP (zona pellucida binding protein)
- ZW10 (zw10 kinetochore protein)

Down-regulated or lower (68):
- AAGAB (alpha and gamma adaptin binding protein)
- ABCF3 (ATP binding cassette subfamily F member 3)
- ACOX1 (acyl-CoA oxidase 1)
- ADAT1 (adenosine deaminase tRNA specific 1)
- ADD3 (adducin 3)
- AFF1 (ALF transcription elongation factor 1)
- AIRIM (AFG2 interacting ribosome maturation factor)
- ALDH9A1 (aldehyde dehydrogenase 9 family member A1)
- ALDOA (aldolase, fructose-bisphosphate A)
- AMDHD2 (amidohydrolase domain containing 2)
- AP1M2 (adaptor related protein complex 1 subunit mu 2)
- APOE (apolipoprotein E)
- ARAP2 (ArfGAP with RhoGAP domain, ankyrin repeat and PH domain 2)
- ATXN10 (ataxin 10)
- B4GALT7 (beta-1,4-galactosyltransferase 7)
- BBLN (bublin coiled coil protein)
- BIRC3 (baculoviral IAP repeat containing 3)
- BNIP3 (BCL2 interacting protein 3)
- BTD (biotinidase)
- CALY (calcyon neuron specific vesicular protein)
- CD47 (CD47 molecule)
- CDK19 (cyclin dependent kinase 19)
- CHD3 (chromodomain helicase DNA binding protein 3)
- CHI3L1 (chitinase 3 like 1)
- CHRNA3 (cholinergic receptor nicotinic alpha 3 subunit)
- CILP (cartilage intermediate layer protein)
- CLEC16A (C-type lectin domain containing 16A)
- CYCS (cytochrome c, somatic)
- DDR1 (discoidin domain receptor tyrosine kinase 1)
- DHRS2 (dehydrogenase/reductase 2)
- DNASE1L1 (deoxyribonuclease 1 like 1)
- DPT (dermatopontin)
- DSP (desmoplakin)
- EID1 (EP300 interacting inhibitor of differentiation 1)
- ELK4 (ETS transcription factor ELK4)
- EVA1B (eva-1 homolog B)
- FAM50A (family with sequence similarity 50 member A)
- FDFT1 (farnesyl-diphosphate farnesyltransferase 1)
- FEN1 (flap structure-specific endonuclease 1)
- GDI2 (GDP dissociation inhibitor 2)
- GINS3 (GINS complex subunit 3)
- GJB5 (gap junction protein beta 5)
- GRK6 (G protein-coupled receptor kinase 6)
- HCG26 (HLA complex group 26)
- HSD17B12 (hydroxysteroid 17-beta dehydrogenase 12)
- IL27RA (interleukin 27 receptor subunit alpha)
- KRT4 (keratin 4)
- LLPH (LLP homolog, long-term synaptic facilitation factor)
- LOC644450
- MRPL24 (mitochondrial ribosomal protein L24)
- NEU2 (neuraminidase 2)
- NMT1 (N-myristoyltransferase 1)
- NPAS1 (neuronal PAS domain protein 1)
- NRXN2 (neurexin 2)
- NUP93 (nucleoporin 93)
- PCMT1 (protein-L-isoaspartate (D-aspartate) O-methyltransferase)
- PHC1 (polyhomeotic homolog 1)
- PLSCR1 (phospholipid scramblase 1)
- PPP1CA (protein phosphatase 1 catalytic subunit alpha)
- PSMD2 (proteasome 26S subunit ubiquitin receptor, non-ATPase 2)
- RAC2 (Rac family small GTPase 2)
- SMYD3 (SET and MYND domain containing 3)
- TBKBP1 (TBK1 binding protein 1)
- TNFRSF21 (TNF receptor superfamily member 21)
- TOP2A (DNA topoisomerase II alpha)
- TUBB6 (tubulin beta 6 class V)
- USP14 (ubiquitin specific peptidase 14)
- WASHC3 (WASH complex subunit 3)
